# LJP006 MCF7 24H-PI-103-3.33

Organism: Homo sapiens
Source: Enrichr library LINCS L1000 Chem Pert
Set type: genes differentially expressed after treatment with a drug or compound
Resource: https://clue.io/

Up-regulated or higher (48):
- ANKRD36B (ankyrin repeat domain 36B)
- BTG1 (BTG anti-proliferation factor 1)
- CAMK2N1 (calcium/calmodulin dependent protein kinase II inhibitor 1)
- CAMLG (calcium modulating ligand)
- CAST (calpastatin)
- CCNG1 (cyclin G1)
- CCNG2 (cyclin G2)
- CTDSP2 (CTD small phosphatase 2)
- EIF3F (eukaryotic translation initiation factor 3 subunit F)
- EIF3L (eukaryotic translation initiation factor 3 subunit L)
- EIF4B (eukaryotic translation initiation factor 4B)
- ELF3 (E74 like ETS transcription factor 3)
- EVL (Enah/Vasp-like)
- FBN2 (fibrillin 2)
- GOLGA8A (golgin A8 family member A)
- GPNMB (glycoprotein nmb)
- H2AC25 (H2A clustered histone 25)
- H2AC8 (H2A clustered histone 8)
- HES1 (hes family bHLH transcription factor 1)
- HIGD2A (HIG1 hypoxia inducible domain family member 2A)
- HMOX1 (heme oxygenase 1)
- ICAM1 (intercellular adhesion molecule 1)
- LETMD1 (LETM1 domain containing 1)
- NEAT1 (nuclear paraspeckle assembly transcript 1)
- NRN1 (neuritin 1)
- NUPR1 (nuclear protein 1, transcriptional regulator)
- PAN2 (poly(A) specific ribonuclease subunit PAN2)
- PCMTD2 (protein-L-isoaspartate (D-aspartate) O-methyltransferase domain containing 2)
- PIK3IP1 (phosphoinositide-3-kinase interacting protein 1)
- PNRC1 (proline rich nuclear receptor coactivator 1)
- RB1CC1 (RB1 inducible coiled-coil 1)
- RPL22 (ribosomal protein L22)
- RPL31 (ribosomal protein L31)
- RSRP1 (arginine and serine rich protein 1)
- SCNN1A (sodium channel epithelial 1 subunit alpha)
- SELENOP (selenoprotein P)
- SGK1 (serum/glucocorticoid regulated kinase 1)
- SH3BGRL (SH3 domain binding glutamate rich protein like)
- SLC35E2B (solute carrier family 35 member E2B)
- SLC38A1 (solute carrier family 38 member 1)
- SNHG32 (small nucleolar RNA host gene 32)
- SOCS2 (suppressor of cytokine signaling 2)
- ST6GALNAC2 (ST6 N-acetylgalactosaminide alpha-2,6-sialyltransferase 2)
- SULT1A1 (sulfotransferase family 1A member 1)
- SYT1 (synaptotagmin 1)
- TPP1 (tripeptidyl peptidase 1)
- USP3 (ubiquitin specific peptidase 3)
- YPEL5 (yippee like 5)

Down-regulated or lower (22):
FABP7, SMCO4, IPO13, SLC52A2, HBEGF, RRM1, JPT1, IDE, MRPL13, MRPL12, FEN1, LAPTM4B, AK4, CYP1B1, BAG2, FAH, MCM10, DHCR7, FABP5, EBP, POLE2, RRM2
